Diphenidol-300 mg/kg in Water-Rat-Heart-1d
Rattus norvegicus, Enrichr library DrugMatrix

Set type: genes differentially expressed in rat or human cells and tissues after a compound
Resource: https://ntp.niehs.nih.gov/drugmatrix/

Up-regulated or higher (304):
Sorbs1, Igfbp5, Rps6, Ppp1cc, Hrc, Luc7l2, Nr1d2, Slc4a3, Sorbs2, Hspb7, Smpd1, Pklr, Lamb2, Smim7, Col6a3, Itgb1, Pdk4, Trim63, Fgf9, Canx, Lgals3bp, Per1, Kcna2, Sparc, Acta1,
Abra, Tgfb3, P4hb, Fndc1, Gda, Eln, Cnn1, Sesn1, Itga7, Dgat2, Ifngr1, Perp, Tnfrsf12a, Obscn, Dcn, Src, Slc25a3, Atp5pb, Hnrnpa1, Eif5, Ap2m1, Hspa8, Ubr5, Bhlhe41, Myadm,
Actn2, Ppp1cb, Postn, Cpt1b, Nfib, Hspb6, Pcolce, Sox18, Sertad1, Tarbp2, Fcgrt, Jtb, Vps51, Lmod2, Pttg1ip, Cavin2, Tgm2, Hadhb, Grn, Mtus1, Phlda3, Nisch, Nnt, Mfap5, Shank3,
Trim72, Lmcd1, Clic4, Gclm, Dsp, Ccn3, Gfpt2, Adamts1, Acadl, Sln, Scn7a, Ldhb, Inhbe, Tmem134, Mrps5, Got2, Atp1b1, Pdp1, Pabir1, Ucp1, Tns1, St3gal5, Hspb8, Sec31a, Ccl2,
Ramp2, Pecam1, Col4a5, Ldhal1, Tmem212, Map1a, Alas1, Ctsd, Rps17, Pts, Myl3, Penk, Ghdc, Stt3b, Eif4a1, Idh3g, Fbln5, Abcf1, Acta2, Alox15, Ccdc80, Tle5, Gnb1, Col6a1, Ucp2,
Cdv3l1, Col14a1, Sdcbp, Cox18, Adora3, Casq2, Stard10, Tacr1, Pnpla2, Plcg1, Arl6ip5, Tln1, Snx33, Cebpd, Arf5, Slc2a4, Furin, Fam111a, Id3, Xirp1, Brox, Atf3, Git1, Rhoa, Gpx3,
Pck1, Pfkm, Id1, Prkar1a, Apoe, Nfe2l1, Mat2b, LOC685548, Pecr, Hand1, Adamtsl4, Cd36, Ankrd10, Dstn, Jam2, Rapgef5, Irf2bpl, Csrp1, Tagln, Wbp2, Akr1b1, Trak1, Mmp2, Ltbp4, Puf60,
Rela, Phldb1, Ptp4a3, Aldh3a2, Ccdc141, Sult1a1, Tuba1b, Nexn, Rpl10, Tmed2, Ldb3, Jade1, Rpl32, Rxrg, Sparcl1, Smad5, Sert1, Myo9b, Gpc1, Tob2, Sptbn1, Zfp330, Trak2, Nr1h2, Alpk3,
Prps1, Akt1, Tspan12, Col1a1, Dusp3, Arid2, Ogt, Dab2ip, Npy, Pola2, Use1, Tcp1, Zfp36l2, Kmt2b, Anxa2, Pmp22, Npm1, Prdx2, Rack1, Hspa5, Hipk1, Med25, Plec, Spop, Ndrg4,
Myh9, Clic2, Wipf1, Enc1, S100a4, Cryab, Flna, Ppp1ca, Nrep, Glod5, Amhr2, Bag3, Hmga2, Arhgap21, Srsf5, Mypn, Slc25a4, Ndufb8, Clic5, Gsta2, Srsf11, Cpd, Stk10, Rps8, Aoc3,
Rrp7a, Rps3a, Anxa5, Cox5a, Cyp4b1, Tpm2, Pccb, Acox1, Zeb1, Gadd45a, Usp2, Herpud1, Nlgn2, Rmnd5a, Bsg, Timp2, Pdk2, Myh11, Kdelr1, Arap1, Csrp3, Ywhag, Nedd4, Rpsa, Fam76a,
Fhl1, Acadvl, Mgp, Mtarc2, Pmpca, Mylk3, Mfge8, Zfp36, Tsc22d3, Nptxr, Wnk1, Hrg, Clu, LOC100125365, Ptgis, Ccng1, Fkbp1a, Slpi, Cd63, Ccn2, Vim, Fgl2, Pdlim3, Pitpnb, Tsc22d1,
Mybpc3, Anxa1, Eif4ebp1, Mag

Down-regulated or lower (296):
Abca1, Abhd18, Acaa2, Acadm, Acot13, Actr10, Adprhl1, Afg3l2, Auh, Aifm1, Ak3, Akr1a1, Aldh6a1, Amfr, Anapc11, Ap1s2, Apln, Apoo, Asic3, Atp5f1a, Atp5f1c, Atp5mc1, Atp5mc2, Atp5mc3, Atp6v0b,
Azi2, Banf1, Bckdhb, Bmal1, Bmpr1a, Bola3, Brpf1, Btbd1, Btf3, C1h19orf81, C1qbp, Ca14, Calm3, Card19, Cavin1, Cavin3, Ccl6, Ccnd2, Cd74, Cdc42, Cdk19, Chchd3, Chpt1, Churc1, Ciao2b,
Ciapin1, Cidea, Cisd1, Clpx, Clybl, Cmbl, Col4a1, Cops9, Coq10a, Coq7, Cox14, Cox17, Cox7a2l, Cox7b, Cox8b, Csde1, Ctdsp1, Cxxc5, Cycs, Dars1, Ddit4l, Dhrs11, Dnpep, Doc2g, Dram2,
Dynlt3, Echs1, Eef1b2, Eef2, Egln1, Eif2s1, Emc2, Emc6, Esd, Etfb, Fbxo6, Fbxw5, Fcf1, Fech, Fhl2, Fitm1, Fmc1, Fth1, Fundc1, G0s2, Gatad2b, Gipc2, Gja1, Glul, Gnat3,
Gpcpd1, Gspt1, Gtf2h5, Guk1, H2az2, Hacd2, Hbs1l, Hhatl, Hibadh, Higd2a, Hikeshi, Hmgn3, Hsbp1, Hspe1, Htra3, Idi1, Immt, Iqsec2, Irx4, Kcnj8, Kgd4, Lamp1, Lamtor1, Lamtor2, Larp4b,
Ldaf1, Lias, Lman1, LOC100910973, LOC312678, Lsm5, Lum, Lynx1, Macrod1, Macroh2a1, Mcee, Mcrip2, Mdh1, Mef2a, Micos10, Mlip, Morc3, Mpc1, Mrfap1, Mrpl11, Mrpl16, Mrpl18, Mrpl21, Mrpl28, Mrpl3,
Mrpl30, Mrpl41, Mrpl42, Mrpl45, Mrpl53, Mrpl9, Mrps12, Mrps14, Mrps16, Mrps23, Mrps24, Mrps25, Mrps28, Mrps35, Mrps7, Mrps9, Mtch2, Mtx2, Myadml2, Nap1l4, Napa, Ndufa3, Ndufa5, Ndufaf8, Ndufb10,
Ndufb11, Ndufb5, Ndufb7, Ndufs2, Ndufs7, Ndufv2, Nme2, Ntm, Nudt3, Oxa1l, Pacc1, Pacsin2, Pacsin3, Park7, Pcbp1, Pdk1, Pdlim1, Pfdn5, Pgam1, Phb2, Phpt1, Pkdcc, Pkp2, Plpp3, Pmm2,
Pmvk, Pnpt1, Pole4, Popdc1, Ppa1, Ppm1a, Ppp1r3c, Prp2, Prr13, Psmb3, Psmc4, Psme1, Psme2, Ptgr2, Ptpn11, Pxmp2, Qki, Rab11b, Rab3a, Rangrf, Rbis, Rbpms2, Rd3l, Retsat, Rhot1,
Rnf128, Rnf7, Rpl23, Rpl39, Rpl6, Rps11, Rps15, Rras2, RT1-Da, Rtl8a, Rwdd4, S100a1, Samm50, Sdhb, Sdhd, Sft2d1, Sh3bgr, Shmt2, Slc27a3, Slc35f5, Snrnp27, Sod2, St3gal6, Stmn1, Stmp1,
Swi5, Sypl1, Tagln2, Tcea3, Tfrc, Thap3, Tigar, Timm10, Timm17a, Timm21, Tmcc2, Tmem126a, Tmem147, Tmem14c, Tmem256, Tmem50b, Tmem65, Tmpo, Tnfsf12, Tnni3k, Tomm22, Tpm1, Trappc1, Tsc22d4, Tsen34,
Tspan3, Tubb4b, Txn1, Ube2f, Ube2j2, Ubxn6, Ugp2, Uncx, Uqcrc2, Uqcrh, Urod, Usp28, Usp47, Uxt, Vdac3, Vegfa, Wdr83os, Wsb2, Ybx3, Zfand6, Zfp462
